# EGFR.ERBB2 CPC001 HCC515 24H:BRD-K79930101-300-01-1:10

Organism: Homo sapiens
Source: KEA3, L1000FWD kinase drug targets library
Content: genes that change under drugs that target the kinase (L1000)

Genes (431):
ABCD3, ACSL1, ACTA2, ACTG2, ACTR2, ADAM28, ADAM9, ADD3, ADORA2B, ADRB2, AEBP1, AFP, AGT, AHNAK, AHSG, AKR1B10, AKR1C1, AKR1C2, AKR1C3, ALDH1A1, ALDH1A3, ALDH3B1, AMFR, ANXA3, ANXA4,
AP1S2, APBB2, APOLD1, AQP3, ARHGEF2, ARL4A, ARL4C, ASPH, ASRGL1, B4GALT1, BAX, BCAS1, BCL6, BEX3, BTBD3, BZW2, C1QBP, C1S, C3, CA12, CA2, CAB39, CADM1, CBX1, CCL18,
CCND1, CD55, CDH1, CDH2, CDH3, CDH6, CDKN1B, CDKN2C, CDR2, CDS1, CEBPD, CFB, CFI, CHP1, CIAPIN1, CITED2, CKB, CLEC2B, CLNS1A, CNP, COL16A1, COL18A1, CP, CPA3, CPD,
CREM, CRIP1, CRYAB, CRYBG1, CSRP1, CTDSPL, CTDSPL2, CTSH, CTSZ, CXADR, CXCL1, CYP26A1, CYP2B7P, CYP4B1, DAPK1, DDAH2, DDR1, DDX10, DEFB1, DEPTOR, DHRS9, DKK1, DKK3, DMBT1, DNAJB9,
DNMBP, DPT, DUSP22, DUSP4, DUSP6, ECHDC2, EDNRB, EFEMP2, EFHD1, EFHD2, EFNA1, EGR3, EHD2, EIF1AY, EIF4A1, EIF5, EIF5A, ELOB, ELOVL2, ENO1, ENPP2, ENPP4, EPB41L3, EPCAM, EPHA2,
EPHA3, EPHB2, ESR1, ESRP1, ETV1, EVC, FABP5, FABP7, FADS1, FAM107A, FBLN5, FERMT1, FGB, FGF13, FGF9, FGFR3, FGG, FKBP11, FKBP9, FLRT2, FN1, FNBP1, FOSB, FOSL1, FTH1,
FXYD5, GADD45B, GAREM1, GAS6, GDE1, GDPD5, GGT1, GOLT1B, GPC3, GPX3, GRB10, GREM1, GRHPR, GRN, GSN, GSTP1, H1-10, HAPLN1, HBEGF, HEATR1, HEBP2, HEG1, HGD, HMGA1, HMOX1,
HOPX, HOXA5, HOXC6, HSPA1A, HSPB8, HSPG2, ID1, IER3, IER5, IFI16, IFRD1, IGFBP5, IGHD, IGHM, IL13RA2, IMPA2, IRAK1, JAG1, JUP, KCNN4, KCNS3, KCTD5, KDSR, KLF4, KLHL9,
KLK10, KLK6, KLRB1, KRT16, KRT19, KRT23, KRT6A, KYNU, LAMC1, LBH, LGALS2, LGALS3, LIMK2, LITAF, LMO2, LOXL1, LPL, LTBP1, LUC7L3, M6PR, MAFF, MAGEA12, MAGEA3, MAGEA6, MAOB,
MAP1LC3B, MAP7, MARCKSL1, MAST2, MDN1, MEF2C, MEOX2, MET, MFAP5, MGP, MKI67, MMP11, MMP12, MRPS30, MSLN, MT1G, MT1H, MT1HL1, MT1X, MT2A, MTSS1, MTUS1, MUC1, MXRA5, MYL9,
MYLK, MYO5C, NANOG, NAV2, NEDD9, NEFH, NETO2, NFE2L1, NFE2L2, NHERF1, NIBAN1, NLRP2, NOTCH1, NPC1, NQO1, NR2F2, NR4A2, NRCAM, NRGN, NSDHL, NSG1, NUPR1, NXN, OLFML2A, OPTN,
ORM1, OSBPL8, OVOL2, OXSR1, PAK1, PALLD, PAPSS1, PBX1, PBXIP1, PCSK1, PCSK6, PDE2A, PDE4B, PEG3, PENK, PER3, PGGHG, PHACTR2, PHLDA1, PHLDA2, PKIA, PLAU, PLK1, PLPP3, PLXND1,
PMP22, PNMA1, PNMA2, POLD4, POLE3, POLG2, PPARG, PPIF, PPL, PPM1H, PPP1R3C, PRKCA, PRKCH, PRNP, PRPF4, PRPS1, PRR7, PRSS2, PRSS23, PSMB8, PTK7, PTPRE, PXDN, QPCT, QPRT,
RAB25, RAB40B, RBP1, RBPMS, RECQL, REG1B, REG3A, RELN, RFTN1, RGL2, RGS10, RGS2, RGS20, RGS4, RHOB, RNF167, ROR1, RPA3, RPS4Y1, RRAGD, RTN1, RUFY3, S100A8, S100P, SAT1,
SATB2, SCARB1, SCD5, SCGB1D2, SCGB2A1, SCNN1A, SDC2, SELENOP, SELENOW, SERPINA1, SERPINA3, SERPINF1, SEZ6L2, SFRP4, SH2B3, SH3TC1, SLC12A2, SLC16A4, SLC25A37, SLC35G2, SLC38A1, SLC43A3, SLC46A3, SLITRK5, SLPI,
SMURF2, SMYD3, SON, SPATA20, SPATS2L, SPINT2, SPRY2, SRGN, ST18, STC1, STEAP1, STRAP, STX1A, SULT1C2, TACSTD2, TAGLN, TAX1BP3, TF, TFAP2A, TFF3, TFPI, TFPI2, TGFBI, TIAM1, TM4SF4,
TMEM158, TNFSF10, TPBG, TPD52L1, TPM1, TRIB2, TRIB3, TRIM22, TTC39A, TUBB6, TWSG1, UBE2E3, UBL3, UCP2, UGCG, UGDH, UPP1, UQCRC2, VOPP1, VTCN1, WFDC1, WSB1, WT1, WWTR1, XIST,
YME1L1, YRDC, YTHDF1, ZBTB20, ZEB2, ZNF512B
